Organism: Mus musculus
Source: Enrichr library RNAseq Automatic GEO Signatures Mouse
Set type: genes differentially expressed between conditions of a GEO RNA-seq study

Up-regulated or higher (250):
1700048O20Rik, 2610005L07Rik, 4930503L19Rik, 6820431F20Rik, A830018L16Rik, Abca1, Abcd3, Adam23, Adamts6, Ahr, Aldh3b2, Alpk1, Amigo2, Amn1, Amot, Ankrd26, Aox1, Ap4b1, Arfgap3, Arid5b, Ash1l, Atad2b, Atad5, Atp2a1, Atxn7,
B230219D22Rik, BC030336, BC067074, Bcl11a, Bcl7a, Bclaf3, Bmal1, Cacna1c, Cacna1g, Camk1g, Ccdc15, Ccdc160, Ccnt2, Ccp110, Cd164l2, Cd38, Cdc7, Cep295, Chpt1, Col3a1, Col6a1, Col6a3, Cpne9, Crbn, Crispld2,
Ctdspl2, Ctns, Cybrd1, Dcdc2a, Ddr2, Dnal1, Dnm3, Dusp16, Dzip3, Efcab12, Efcab5, Elf1, Elf5, Elmod2, Emp1, Enox1, Enpp4, Ercc6l2, Eya4, Fam120b, Fam135a, Fbxl3, Fcho2, Fcrl2, Fgf15,
Fktn, Fnbp1l, Fubp1, Gabpb2, Garre1, Gas2l3, Gfod1, Gjb6, Glod4, Gls, Gm10052, Gm12258, Gm14322, Gm14403, Gm15429, Gm19026, Gm2026, GM20388, Gm20691, Gm20878, Gm21092, GM26602, Gm3194, Gm3383, Gm4202,
Gm4294, Gm45062, Gm4767, Gm5431, Gm6480, Gm9027, H2-T23, H3f3c, Hcfc2, Hinfp, Hoxa1, Hs3st1, Ifnlr1, Igf1, Itga11, Itgb8, Itpr2, Jmjd1c, Jrkl, Kat6b, Khdrbs2, Kntc1, Krit1, Lamtor3l, Lcorl,
Lmbrd2, Lpar4, Lrch2, Lrch3, Lrp12, Lrrc9, Lysmd3, Madcam1, Marchf7, Mdfic, Minar2, Atr, Mrs2, Mtbp, Mtx3, Mynn, N4bp2l2, Nat8f4, Ncoa1, Ncoa2, Ndst4, Neto2, Nmnat3, Nos1, Npat,
Nqo1, Nrxn3, Lnpk, Odf2l, Pabpc4l, Pakap, Pam16l, Pard3b, Pcdhb17, Pcdhga1, Pcdhga2, Pcmtd2, Pdlim2, Pip5k1a, Pisd-ps2, Pla2g3, Plekha1, Pogk, Postn, Pkd1, Prpf39, Ptbp2, Ptch1, Rabgap1, Rad54b,
Rassf9, Rbl2, Rbm4, Ric1, Rnf214, Rpl27-ps3, Rsbn1l, Rsrc1, Rtl3, Rtl5, Runx2, Ryr2, Scai, Sec16b, Sema3a, Senp8, Sez6l, Sfxn3, Sgcd, Sike1, Skint8, Slc4a11, Slc4a7, Slfn9, Slitrk6,
Sned1, Snx24, Sp4, Spin4, Srek1, Stab2, Strn3, Stx11, Suco, Syt5, Tagln, Tank, Tasor, Tcim, Thap2, Thoc2, Tia1, Tlcd5, Tmc3, Tmed7, Tmem106b, Tmem14a, Tnfsf13, Tnnt1, Trim39,
Tspyl5, Usp45, Ust, Vamp1, Wdr47, Xlr3a, Xrn1, Zbed6, Zbtb21, Zbtb6, Zcchc12, Zfp101, Zfp119a, Zfp329, Zfp365, Zfp40, Zfp58, Zfp618, Zfp644, Zfp783, Zfp827, Zfp974, Zgrf1, Zim1, Zmynd11

Down-regulated or lower (249):
Haus4, Trim27, Ngef, Slc25a1, Rpl10, Pfn1, Abhd8, Ppp1r11, Fscn1, Rbm42, Ccdc85b, Cldn5, Grip2, Rps2, Rpl37, Rps29, Flywch1, Fzd2, Foxp4, Rpl23, Zfp13, Gm12161, Rpl23a-ps3, Malsu1, Rps20,
Tmem267, Vegfb, Zfp622, Twist2, Cdc34, Gata6, Edf1, Repin1, Lsm4, Tymp, Dlk1, Gm7964, Rhox4a2, Spsb4, Snrpn, Gcat, Dlx2, Zfp358, Ncf1, Emilin1, Rpl34, Chchd2, Clns1a, Dhcr24, 4933408J17Rik,
Gm21988, Ube2m, Qng1, Osgep, Psenen, Gm5148, Mvd, Rcor2, Gm12896, H2ax, Pcdh8, Ccdc124, Zfp385a, Fam43a, Eif3f, Kti12, Gm26596, Foxl2, Bmyc, Neil2, Rplp1, Lhx2, Zfand3, Sox18, Eif4ebp1,
Dmrta2, Map3k11, Tomm40, Nfkbib, Myc, Wfikkn1, Hpdl, Zfp703, Lzts2, Gm10284, Dohh, 1700020L24Rik, Mif, Comtd1, Sipa1, Basp1, Ccdc85c, Mrps15, Sf3b5, Tmem121, Phlda1, Zfp428, Cox5b, Gm13292, Ino80b,
Hhex, Dlx4, Rgl3, Macrod1, Pcbp1, Colec12, Cenpm, Rcn3, Rpl23a, Rpl27, Hspa1b, Foxc1, Ddx54, Ccdc86, Ctu1, Gpc3, Cisd1, Slc6a15, 4930507D05Rik, Mvk, Zfpm1, Metrn, Mycn, Tmem254, H1f10,
Gdf1, Chst7, Pigt, Hand2, Tbx2, Thap11, Zfp771, Fignl2, Prelid1, Gm12928, Zfp503, Vars1, Prr7, Rpl30-ps10, Gm26566, Chst14, Rasip1, Eva1b, Aplnr, Tbx1, Crlf1, Tlnrd1, Smagp, Gbx2, Clu,
Nsdhl, Cox6a1, Rpl18, Zfp36l2, Mgat2, Rnf126, Dlx3, Tm7sf2, Atp5mc1, Abi3, Ramp2, Six3, Map7d1, Cox5a, Dnph1, Rps5, Praf2, Lpcat3, Minpp1, Gata3, Pnp, Irf2bp1, Erdr1x, Znrd2, Barx1,
Mex3d, Dhcr7, Snrpa, Atoh8, Map1s, Zfat, Tuba1c, Nr2f6, Elovl1, Rap2b, Chadl, Eif6, Lrfn1, Gm44911, Ube2c, Ndrg2, Atp5f1d, Jund, Dars2, Gm20482, Nrtn, Insig1, Aven, H2-T7, Pitx1,
Plvap, Lrp3, Camk2n2, Glrx5, Srebf2, Rhoc, Abhd17a, Mrpl36, Ssbp4, Cdc42ep5, Mrfap1, Nhp2, Kctd17, Rps13, Atad3a, Gas2l1, Ier5l, Rpl13, Nicol1, Scand1, Cdc20, Isyna1, Epop, Gm8349, Aacs,
Fdft1, Ier2, Bola1, Mrpl34, Lsm2, Thop1, Pdf, Bglap3, Akt1s1, Hlx, Tmem88, Zfp444, Aldh1a3, B430218F22Rik, Rpsa-ps10, Gla, Cdt1, Pgp, Fiz1, Rpl31-ps9, Oxa1l, Galnt2, Cgref1, Eif4a-ps4

Gene list: Compound Moz Dlx5 Craniofacial GSE134608 4
Study: GSE134608
